Organism: Mus musculus
Source: Enrichr library SysMyo Muscle Gene Sets
Set type: genes differentially expressed in disease samples or models against controls
Resource: http://sys-myo.rhcloud.com/

Up-regulated or higher (135):
- 4930447F24Rik (RIKEN cDNA 4930447F24 gene)
- 4930505M18Rik (RIKEN cDNA 4930505M18 gene)
- 4930554H23Rik (RIKEN cDNA 4930554H23 gene)
- 4930592C13Rik (RIKEN cDNA 4930592C13 gene)
- 4933415A04Rik (RIKEN cDNA 4933415A04 gene)
- 4933427I22Rik (RIKEN cDNA 4933427I22 gene)
- Acaa1b (acetyl-Coenzyme A acyltransferase 1B)
- Adamts15 (ADAM metallopeptidase with thrombospondin type 1 motif 15)
- Aimp2 (aminoacyl tRNA synthetase complex-interacting multifunctional protein 2)
- Ak4 (adenylate kinase 4)
- Aldoa (aldolase A, fructose-bisphosphate)
- Amhr2 (anti-Mullerian hormone type 2 receptor)
- Ankrd33 (ankyrin repeat domain 33)
- Anxa2 (annexin A2)
- Arhgap10 (Rho GTPase activating protein 10)
- Arl8a (ADP-ribosylation factor-like 8A)
- Atg9b (autophagy related 9B)
- Atoh7 (atonal bHLH transcription factor 7)
- Atp7b (ATPase, copper transporting, beta polypeptide)
- AU040972 (expressed sequence AU040972)
- Bag3 (BCL2-associated athanogene 3)
- Bcar1 (breast cancer anti-estrogen resistance 1)
- C2cd2l (C2 calcium-dependent domain containing 2-like)
- Casp4 (caspase 4, apoptosis-related cysteine peptidase)
- Cebpd (CCAAT/enhancer binding protein delta)
- Cfap46 (cilia and flagella associated protein 46)
- Cldn16 (claudin 16)
- Col2a1 (collagen, type II, alpha 1)
- Cripto (cripto, EGF-CFC family member)
- Crtap (cartilage associated protein)
- Cst13 (cystatin 13)
- Dcdc2b (doublecortin domain containing 2b)
- Ddah1 (dimethylarginine dimethylaminohydrolase 1)
- Dipk2a (divergent protein kinase domain 2A)
- Dnmt3b (DNA methyltransferase 3B)
- Dpp9 (dipeptidylpeptidase 9)
- E2f7 (E2F transcription factor 7)
- Egln1 (egl-9 family hypoxia-inducible factor 1)
- Enc1 (ectodermal-neural cortex 1)
- Espn (espin)
- Fam162a (family with sequence similarity 162, member A)
- Fam43a (family with sequence similarity 43, member A)
- Fmr1nb (Fmr1 neighbor)
- Galk1 (galactokinase 1)
- Gigyf2 (GRB10 interacting GYF protein 2)
- Glipr1 (GLI pathogenesis related 1)
- Gm13999 (predicted gene 13999)
- Gm3716 (predicted gene 3716)
- Gpha2 (glycoprotein hormone alpha 2)
- Gpr15lg (G protein coupled receptor 15 ligand)
- Grhpr (glyoxylate reductase/hydroxypyruvate reductase)
- Gys1 (glycogen synthase 1, muscle)
- H19 (H19, imprinted maternally expressed transcript)
- H2-M3 (histocompatibility 2, M region locus 3)
- Higd1a (HIG1 domain family, member 1A)
- Hk2 (hexokinase 2)
- Homer3 (homer scaffolding protein 3)
- Hs3st6 (heparan sulfate (glucosamine) 3-O-sulfotransferase 6)
- Igfbp4 (insulin-like growth factor binding protein 4)
- Inhba (inhibin beta-A)
- Itga9 (integrin alpha 9)
- Jun (Jun proto-oncogene, AP-1 transcription factor subunit)
- Kbtbd11 (kelch repeat and BTB (POZ) domain containing 11)
- Kdm3a (lysine (K)-specific demethylase 3A)
- Kdm4b (lysine (K)-specific demethylase 4B)
- Krtap17-1 (keratin associated protein 17-1)
- Ldb1 (LIM domain binding 1)
- Lgals3 (lectin, galactose binding, soluble 3)
- Lrrc2 (leucine rich repeat containing 2)
- Mab21l4 (mab-21-like 4)
- Man2b2 (mannosidase 2, alpha B2)
- Map2k1 (mitogen-activated protein kinase kinase 1)
- Mapkapk2 (MAP kinase-activated protein kinase 2)
- Marchf5 (membrane associated ring-CH-type finger 5)
- Mbnl2 (muscleblind like splicing factor 2)
- Mettl28 (methyltransferase like 28)
- Misp (mitotic spindle positioning)
- Morn4 (MORN repeat containing 4)
- Mt1 (metallothionein 1)
- Narf (nuclear prelamin A recognition factor)
- Nfkb2 (nuclear factor of kappa light polypeptide gene enhancer in B cells 2, p49/p100)
- Arc (activity regulated cytoskeletal-associated protein)
- Npn2 (neoplastic progression 2)
- Nrp1 (neuropilin 1)
- Nuak1 (NUAK family, SNF1-like kinase, 1)
- Otp (orthopedia homeobox)
- P4ha1 (procollagen-proline, 2-oxoglutarate 4-dioxygenase (proline 4-hydroxylase), alpha 1 polypeptide)
- Palm (paralemmin)
- Panct2 (pluripotency-associated noncoding transcript 2)
- Peds1 (plasmanylethanolamine desaturase 1)
- Pfkl (phosphofructokinase, liver, B-type)
- Pfkp (phosphofructokinase, platelet)
- Pgm2 (phosphoglucomutase 2)
- Pkdrej (polycystin (PKD) family receptor for egg jelly)
- Pkp2 (plakophilin 2)
- Plekha2 (pleckstrin homology domain containing A2)
- Plekhd1os (pleckstrin homology and coiled-coil domain containing D1, opposite strand)
- Pmepa1 (prostate transmembrane protein, androgen induced 1)
- Prelid2 (PRELI domain containing 2)
- Prkar2a (protein kinase, cAMP dependent regulatory, type II alpha)
- Prrx2 (paired related homeobox 2)
- Prx (periaxin)
- Ptprf (protein tyrosine phosphatase receptor type F)
- Raver1 (ribonucleoprotein, PTB-binding 1)
- Rfx1 (regulatory factor X, 1 (influences HLA class II expression))
- Rora (RAR-related orphan receptor alpha)
- RP24-96N20.3
- Samtor (S-adenosylmethionine sensor upstream of mTORC1)
- Sec22c (SEC22 homolog C, vesicle trafficking protein)
- Sema7a (sema domain, immunoglobulin domain (Ig), and GPI membrane anchor, (semaphorin) 7A)
- Shb (src homology 2 domain-containing transforming protein B)
- Slc16a3 (solute carrier family 16 (monocarboxylic acid transporters), member 3)
- Slc2a1 (solute carrier family 2 (facilitated glucose transporter), member 1)
- Slc35d1 (solute carrier family 35 (UDP-glucuronic acid/UDP-N-acetylgalactosamine dual transporter), member D1)
- Smad9 (SMAD family member 9)
- Stc1 (stanniocalcin 1)
- Stum (mechanosensory transduction mediator)
- Taf1a (TATA-box binding protein associated factor, RNA polymerase I, A)
- Tbx18 (T-box18)
- Tceal9 (transcription elongation factor A like 9)
- Polk (polymerase (DNA directed), kappa)
- Tfrc (transferrin receptor)
- Tmem184b (transmembrane protein 184b)
- Tnfaip3 (tumor necrosis factor, alpha-induced protein 3)
- Tnpo2 (transportin 2 (importin 3, karyopherin beta 2b))
- Tpi1 (triosephosphate isomerase 1)
- Trav12-3 (T cell receptor alpha variable 12-3)
- Trem2 (triggering receptor expressed on myeloid cells 2)
- Ttll9 (tubulin tyrosine ligase-like family, member 9)
- Tuft1 (tuftelin 1)
- Vill (villin-like)
- Wwc2 (WW, C2 and coiled-coil domain containing 2)
- Xpnpep1 (X-prolyl aminopeptidase (aminopeptidase P) 1, soluble)
- Zbtb8b (zinc finger and BTB domain containing 8b)
- Zfp281 (zinc finger protein 281)

Gene set: MGS1145 Murine HL1 cardiomyocyte hypoxia v normoxia GSE27975
Study: GSE27975
